Gene set: OB-83-EA66_1uM
Species: Homo sapiens
Database: Harmonizome dataset NIBR DRUG-seq U2OS MoA Box Gene Expression Profiles
Description: Dose=1uM, (S)-2-[((S)-3-Acetyl-thiazolidine-4-carbonyl)-amino]-3-[4-(2,6-dichloro-benzyloxy)-phenyl]-propionic acid, Cell Adhesion Inhibitors;Integrin alpha4beta1 (VLA-4) Antagonists targeting ITGB1 (Novartis, 9870468)
Link: https://pubchem.ncbi.nlm.nih.gov/compound/9870468
Set type: drug perturbation
Association: gene-drug perturbation associations by differential expression of gene following drug perturbation
Measurement: gene expression by RNA-seq

Increased expression (3):
- RPS16 (ribosomal protein S16)
- RPL28 (ribosomal protein L28)
- RPL30 (ribosomal protein L30)
